MDH1
Homo sapiens, Harmonizome dataset LINCS L1000 CMAP CRISPR Knockout Consensus Signatures

malate dehydrogenase 1, NAD (soluble). Malate dehydrogenase catalyzes the reversible oxidation of malate to oxaloacetate, utilizing the NAD/NADH cofactor system in the citric acid cycle. The protein encoded by this gene is localized to the cytoplasm and may play pivotal roles in the malate-aspartate shuttle that operates in the metabolic coordination between cytosol and mitochondria. Alternatively spliced transcript variants encoding distinct isoforms have been found for this gene.[provided by RefSeq, Nov 2010] (NCBI Entrez Gene Database, 4190)

Link: https://ncbi.nlm.nih.gov/gene/4190
Set type: gene perturbation
Association: gene-gene associations by differential expression of gene A following perturbation of gene B
Measurement: gene expression by L1000 assay

Increased expression (250):
TLR4, RARRES1, AKR1C3, SELENOP, POLE2, ALDH1A1, OXA1L, CFI, MTUS1, C3, FLRT3, AKR1C2, IMPA2, UCHL1, RUBCNL, TMSB15A, AKR1C1, SCNN1A, SERPINA1, NPY, DDR2, SCGB2A1, TLCD3A, PNMA2, VSIG4,
FASN, CHI3L1, P2RY13, AHNAK2, SLPI, ADAM28, HMGB3, P2RY14, SCG5, TCIM, AKR1B10, PAK1, LGR5, GABRE, PUF60, RPIA, LRIG1, KCNJ2, CRABP1, S100A8, LAPTM4B, DHRS3, SCEL, TCF4, CLEC2B,
NOVA1, TLE4, RELB, ALOX5AP, XIC, AK4, SLC25A14, TM4SF1, ASRGL1, PRKAR2B, LGR4, ALDH7A1, RPS5, CS, PELI2, DLK1, FGB, AKR1B1, EPHX1, CCL20, FGG, CHRDL1, QDPR, GAB2, RNASE1,
SFTPB, AGAP1, TSPAN7, NFIB, STOM, C1QA, S100A9, LTA4H, GLUL, ME1, UNC13B, TUBB2A, CD200, ADGRL2, PCCB, WFDC2, FMOD, KLK5, SLA, HLA-DMB, SFTPA2, BOP1, ATP9A, AMACR, PLS1,
CTSC, FCGBP, RNF167, GRWD1, EMX2, MGP, MS4A4A, ENPP2, ANKRD10, FAR2, PCNA, C1QB, CYBRD1, MEX3D, MFAP5, SLC7A7, DPYD, KHDRBS3, KIF1B, PLK1, ADAMDEC1, CSGALNACT1, PALMD, VSNL1, SOX17,
DEFB1, MPP1, IL1R1, WWTR1, BIN1, ALDH1A3, ME3, AQP4, RIMS3, MS4A6A, TMEM47, NAB1, ITIH5, NIPSNAP2, HLA-DMA, CRYAB, TNFAIP2, CAND2, IL13RA2, CXCL9, ACO1, GSTT1, CYC1, C14orf132, MYH10,
GPATCH8, CLIC5, RPS6KA2, CTSH, GAL, GIMAP4, AQP1, KCNN4, RAI2, NDUFV2, SOX11, MEOX2, ESRP1, TUBA4A, CFTR, CYBB, CD14, ALDH3A2, LIMCH1, LPAR1, CCNA2, TIA1, CHRNA3, PMEPA1, ARRB2,
SF3B3, PADI2, ABCA1, ENDOD1, PLTP, CRYBG3, ARSL, GNAS, CLTB, HIPK3, MALL, PDZK1IP1, NSG1, KIF13B, GASK1B, RNF130, PDLIM5, LAMP3, ABLIM1, ANXA3, SPON1, FYCO1, IRF8, DST, FZD6,
TADA2A, FADS1, EPHB2, LYN, MYB, ID4, NOX1, TNC, ID2, ACSL3, HOPX, NELL1, HAND2-AS1, CLDN10, EGR3, AMPD3, DPYSL3, PARD3, ALDH3A1, EFEMP1, SLC35G2, TLR1, RERE, KLK8, MANSC1,
RTN1, RPL14, CEACAM6, TOX3, TMC5, PAXBP1, GPD1L, NDRG1, CD1A, DKC1, RHOBTB1, CD1E, ANO10, ALOX15B, PLA2G2D, ST6GAL1, ATP2B4, CP, GRB7, YBX3, MGAT4A, COX16, RFC5, CPD, NDUFS3

Decreased expression (248):
STK10, PHLDA1, MYBL1, COL11A1, DHRS2, CTBP2, ENOPH1, S100P, CANT1, FKBP11, TMEM158, RAB29, KRT18, IFI6, CCL5, HMGCS2, DUSP5, MXI1, MSMB, ZNF91, SERPINE2, KRT14, KRT5, SIRT3, TOB1,
SNAI2, TBC1D9, ARG2, CCNG2, F12, NELL2, PLK2, NOTCH2, SORL1, RB1, KRT19, KRT13, HSPA1A, NIBAN1, SLC2A3, CHAC1, IRF7, LGALS1, KRT17, SPON2, CTH, RAP2A, ZNF652, ISG15, STK38,
FGFR3, STC2, STAP2, ANXA6, GUSBP3, HLA-F, PYCARD, NUPR1, TM9SF3, RIPOR2, GADD45A, BTG1, ADIRF, SEPHS2, SCUBE2, SFN, IER5, WBP1L, INPP4B, MFAP3L, PLXNB2, RPS4Y1, UPP1, NME3, NPY1R,
CREM, ZKSCAN1, CDKN1A, RGS1, ZBTB35, RHOBTB3, HLA-C, FST, EIF1AY, PDGFC, RETREG2, DDIT4, TBL1X, RAB8A, TAX1BP1, AMPD2, CLGN, SERTAD2, CRISPLD2, ORAI3, CRELD2, VEGFA, NUCB2, SLC20A1, PXDC1,
CDH1, PPP3CA, STX4, QSOX1, ASS1, HSD17B2, SCAF11, PGAM1, GMPR, CLEC2D, AMDHD2, FOXD1, FAM13B, MICAL2, NDE1, IFIT1, MARCHF8, G0S2, JOSD1, RUNX3, LRRC15, ZNF160, SHMT2, VAMP8, ZNF721,
WDR45, ENPEP, HCRT, SLC30A1, ARPC1B, S100A4, SDC4, GOT1, REL, PPID, ISG20, CDR2, SIX2, ZNF785, C6orf62, SLC7A11, DDIT3, SOWAHC, THAP11, TRIM8, VCAM1, H2BC5, FAM117A, AEBP1, PLEKHA5,
ZMAT3, SUPV3L1, INHBE, SLC7A5, HAPLN1, COL10A1, OSBPL8, RUBCN, CDKN2A, ADD3, UBB, CDCP1, VCL, PRKAR1A, SIL1, SERPINB5, MRPS2, SLC17A9, HERC5, CAMSAP2, NT5C2, MOK, NMRK1, CXCL12, RABEP2,
RCAN1, PSMD2, PPP1R3C, KLK3, LYST, SIM2, ARHGEF18, ERI2, SLC37A4, PIK3CD, SKAP2, ZNF394, SLC2A1, SLC25A13, CERK, PPP1R26, STON1, PDIA3, RHOF, BANP, IVD, PDXDC1, PCK2, GLIPR1, GBA1LP,
CYTIP, TMEM131, FNDC3A, TMEM45A, BHMT, PLIN2, TRPV2, ANKMY2, MAGEA3, ITGBL1, CRK, FZD2, DSP, TFF1, VGLL4, ZNF165, ATG101, CTSA, NIT1, NUAK1, NGRN, TAGLN, ARMCX3, RGS16, AQP3,
ERAP1, TNFRSF14, APOLD1, IL7R, NKX3-1, PGAP6, ADAM8, GATA2, ADGRG2, HMOX1, LRCH4, PRR7, AXIN1, PURA, GAD1, CRABP2, GPR137B, SLC1A1, CCR7, UPK1A, AHNAK, TPBG, CTSK
